Organism: Mus musculus
Source: Enrichr library RummaGEO DrugPerturbations 2025
Set type: genes differentially expressed after treatment with a drug or compound
Resource: https://rummageo.com/

Down-regulated or lower (1173):
2510039O18Rik, A4galt, Aaas, Abcc3, Abhd11, Abhd16a, Abhd4, Abhd6, Acaa1a, Acads, Acat1, Acot13, Acot9, Acp5, Acsf3, Actb, Actg1, Actr2, Actr3, Acyp2, Adam7, Adamts12, Adamts16, Adamts4, Adar,
Adck5, Adcy6, Adgrg2, Adgrv1, Adora1, Adora3, Adprs, Aen, Agfg1, Aggf1, Agk, Agrn, Ahnak2, Aida, Aimp2, Ajuba, Akr1a1, Aktip, Alkbh4, Alox5, Alpl, Als2cl, Alyref, Amdhd2, Anapc2,
Ankrd1, Ankrd27, Ankrd40, Ankrd9, Anln, Ano10, Ano5, Anxa2, Anxa4, Anxa5, Anxa7, Ap1s1, Ap2a1, Ap3s1, Apex1, Aplp2, Apobec1, Areg, Arel1, Arf6, Arfgap3, Arfip1, Arhgap11a, Arhgap24, Arhgdia,
Arhgef3, Arhgef39, Arid5a, Arl1, Arl2bp, Arl4a, Arl6ip5, Arl8a, Armc9, Armcx3, Armcx4, Arpc2, Arpc3, Arpc5, Arsa, Arsb, Arsi, Asap3, Asns, Asz1, Atf3, Atox1, Atp2b1, Atp5mc2, Atp6ap1,
Atp6v0c, Atp6v1c2, Atp9a, Atp9b, Atxn10, Aurkb, B9d2, Bbip1, Bbln, Bcl10, Bcl2l1, Bcl3, Bclaf3, Bdh1, Becn1, Bet1l, Bloc1s2, Bloc1s3, Blvrb, Bmp8b, Bnip5, Bok, Bscl2, Btbd3, Btg1,
Btg2, C1qtnf6, C2cd4c, Ca13, Ca2, Caap1, Cacnb3, Cacng7, Cad, Calm3, Camk2n2, Capn1, Capn2, Capns1, Carns1, Casp2, Castor2, Casz1, Catip, Cblc, Cbr1, Cbr3, Cc2d1b, Ccdc149, Cchcr1,
Ccl2, Ccm2, Ccn1, Ccn4, Ccn5, Ccna2, Ccnb1, Ccnb2, Ccnd3, Ccr1, Ccr2, Cct2, Cd14, Cd151, Cd276, Cd47, Cd72, Cd81, Cdc20, Cdc25a, Cdc42, Cdc42bpg, Cdc42ep1, Cdc42ep5, Cdc42se1,
Cdca2, Cdca3, Cdca8, Cdipt, Cdk1, Cdk2ap1, Cdk5, Cdk5rap3, Cdkn3, Cela1, Cenpf, Cenpt, Cep55, Cfap161, Cfap263, Cfd, Cfl1, Cgn, Cgref1, Chchd6, Chdh, Chid1, Chkb, Chmp2b, Chmp3,
Chmp4b, Chmp6, Chpt1, Cic, Cidea, Cidec, Cip2a, Cisd3, Ckap2, Ckb, Clba1, Clec2l, Clgn, Clic4, Cln6, Clptm1, Clstn3, Clu, Cmpk1, Cndp2, Cnpy4, Coa3, Col12a1, Col16a1, Col1a1,
Col1a2, Col3a1, Col4a2, Col5a2, Colgalt1, Commd7, Commd9, Comtd1, Cops7a, Coq2, Coq7, Coro1b, Cox15, Cox19, Cpne1, Cpne2, Crb2, Creb3l1, Creld1, Crim1, Crlf2, Crot, Cryz, Csk, Cstb,
Ctbp1, Ctc1, Ctdp1, Ctnna1, Ctnna2, Ctps1, Ctse, Ctsz, Cttn, Cxcl14, Cxcl9, Cxcr5, CYP21A2, Cyren, Dab2ip, Daw1, Daxx, Dbf4, Dcaf15, Dcakd, Dclk2, Dcst2, Ddhd2, Ddit3, Ddx28,
Ddx39a, Ddx54, Ddx55, Depdc1a, Depp1, Derl3, Det1, Dhx32, Dhx38, Dhx58, Diaph3, Dio1, Dlgap5, Dnaaf9, Dnah1, Dnajc10, Dnase1, Dnase2a, Dnhd1, Dnlz, Dnmt1, Dnttip1, Dpm2, Dsn1, Dtx4,
Duox1, Duoxa1, Duoxa2, Dus1l, Dusp22, Dusp3, Dusp4, Dync1i2, Dynll1, Dynlrb1, Dyrk3, Ech1, Eci1, Eda2r, Edaradd, Edn1, Eeig1, Eepd1, Ehd4, Eif2d, Eif2s1, Eif3b, Eif4ebp1, Eif4g3, Eif6,
Eipr1, Elane, Elf3, Elmo1, Elovl1, Elovl7, Enc1, Endod1, Enoph1, Entpd5, Eogt, Ephx1, Eps8l3, Erh, Ermp1, Erp29, Esco2, Espl1, Ets2, Exoc3l4, Fa2h, Fam107b, Fam110a, Fam111a, Fam131c,
Fam151b, Fam241a, Fam241b, Fam89a, Fat1, Fbln2, Fbn1, Fbxl19, Fbxw11, Fbxw4, Fbxw9, Fcgrt, Fcrl2, Fen1, Fez2, Fgf11, Fibp, Fitm1, Fitm2, Fkbp1a, Flii, Flot1, Flot2, Fndc10, Fndc7,
Fnta, Focad, Fos, Fosb, Fosl2, Foxd2, Foxm1, Frmd6, Frmd8, Fstl1, Fxyd1, Fzr1, G6pc1, Gabarap, Gabrd, Gabrg1, Gabrp, Gadd45b, Gal3st1, Galk1, Galk2, Galnt2, Gars1, Gas2l1, Gatad2a,
Gatc, Gatm, Gcnt1, Gde1, Gdf15, Gins2, Gmeb1, Gmppa, Gmppb, Gnai1, Gnai2, Gnas, Gnb1, Gng11, Gng12, Gnl3l, Golm2, Gpat3, Gpatch3, Gpd2, Gpr39, Gprasp3, Gprc5b, Gpx1, Gpx2,
Gpx4, Gpx7, Gpx8, Grhl3, Grina, Grip1, Grk6, Grwd1, Gsdme, Gss, Gtf2b, Gtf2ird1, Gtpbp2, Gtpbp6, Gtse1, Guk1, H1f2, H3c13, H6pd, Hacl2, Hells, Hesx1, Hexa, Hilpda, Hip1r,
Hk2, Hmces, Hmgb3, Hmgcl, Hmmr, Hnrnpm, Hp, Hpcal4, Hprt1, Hps1, Hpx, Hr, Hsdl1, Hsf5, Hspb1, Htra2, Iars2, Ibtk, Icam1, Idh2, Idua, Ier3, Ier5, IFI27L2, Ifngr2,
Igf2bp1, Il27ra, Il34, Il4ra, Imp4, Inava, Incenp, Ino80e, Inppl1, Insyn1, Ints3, Ipo13, Ipo4, Iqsec1, Irf7, Iscu, Isg15, Isg20, Isyna1, Itga2, Itga2b, Itga5, Itm2b, Itpa, Ivl,
Jak3, Jpt1, Kat2a, Kbtbd11, Kcnn4, Kctd17, Kctd3, Kdelr3, Kdm2b, Kif15, Kif20a, Kif20b, Mpp1, Kif22, Kif26b, Klc2, Klf5, Klf6, Klhdc2, Klhdc7a, Knstrn, Kntc1, Kremen1, Krt18, Krt8, L3mbtl3,
Lamb3, Lamc1, Lamp1, Laptm4b, Lcn2, Ldb3, Lemd3, Lgals1, Lgals3bp, Lhx6, Lias, Lig4, Limk1, Lin37, Liph, Llgl1, Lmna, Lmo2, LOC728392, Lonp1, Lox, Lpar6, Lrfn3, Lrp10, Lrrc14b,
Lrrc20, Lrrc39, Lrrc8b, Lrsam1, Lsm1, Ltb, Ly6d, Lzts2, Mab21l3, Mab21l4, Macrod2, Mad2l1, Maea, Mafk, Maged1, Magee1, Majin, Man1b1, Manba, Map1lc3a, Map2k1, Map3k10, Map4k3, Map4k4, Map7d1,
Mapk3, Mapkapk2, Mapkapk3, Mapkapk5, Mast2, Maz, Mcm2, Mcm5, Mcm6, Mcrip1, Mcub, Mdfic, Mecr, Med29, Med31, Med9, Meltf, Mettl27, Mettl9, Mfap2, Mfap3, Mfap3l, Mfsd11, Mgst3, Micu2,
Mief2, Mki67, Mlkl, Mlst8, Mmp13, Mgat1, Mogat1, Morf4l2, Mpdu1, Pfn2, Mpg, Mpi, Mpp7, Mprip, Mre11a, Mroh1, Mrpl16, Mrpl17, Mrpl37, Mrpl45, Mrps18a, Mrps18b, Ms4a2, Ms4a4a, Ms4a7, Msantd4,
Msrb3, Psap, Mtfr2, Mthfd1l, Mthfd2, Mthfr, Mthfsd, Mtmr3, Mtmr6, Muc1, Muc13, Mvp, Mx1, Mybl1, Myd88, Myh7b, Myh9, Myl4, Myl6, Myo1c, Myo5b, Nacc1, Nagk, Nans, Nap1l1,
Ncapd2, Ncapg, Ncaph2, Ncoa5, Nectin2, Nectin4, Nedd8, Neurl1a, Neurl1b, Nfkb2, Nid1, Nipal3, Nkd2, Nkx3-1, Nln, Nmt2, Nol3, Nol6, Npepl1, Npnt, Nptn, Nr2c2ap, Nr2f6, Nr4a1, Nr4a2,
Nras, Nrcam, Nsd2, Nsun4, Nt5c2, Nt5c3, Nuak1, Nubp1, Nubp2, Nucb1, Nudcd2, Nudt18, Nudt4, Nudt9, Nuf2, Numa1, Nup62cl, Nupr1, Ocstamp, Oip5, Olig1, Olr1, Osbpl11, Osbpl3, Oscar,
Ost4, Ostn, Otud1, Otud7b, P2ry14, Pacs2, Palmd, Pals2, Papss1, Paqr7, Parp14, Parp3, Pawr, Pbx4, pc, Pcp4l1, Pcsk6, Pde5a, Pde6d, Pdia3, Pdk4, Pdp1, Pdrg1, Pdzrn3, Peds1,
Pepd, Pex11a, Pf4, Pfn1, Pgap6, Pgghg, Pgm1, Pgm3, Pgs1, Phc2, Phf13, Phlpp2, Phospho1, Pi15, Pick1, Piezo1, Pigp, Pip4k2c, Pisd, Pitpna, Pitpnm1, Pkp2, Pla2g6, Plac8, Plcl2,
Plekha1, Plekha7, Plekhb2, Plin4, Plk2, Plpp2, Pmm1, Pmpca, Pnldc1, Pnpla2, Pnrc1, Pofut2, Pon2, Pou2af1, Ppa2, Ppil1, Ppm1m, Ppp1ca, Ppp1r12c, Ppp2ca, Ppp2r1b, Ppp2r2a, Ppp2r2d, Ppp4r1, Prc1,
Prdx2, Prkaa1, Prkcd, Prmt2, Proca1, Pros1, Prpf19, Prr13, Prrg4, Prss16, Cap1, Prune1, Psat1, Psmd10, Psmd8, Ptger2, Ptgr1, Ptp4a2, Ptpn23, Ptrh1, Pus1, Pusl1, Pxylp1, Qrfp, Qrsl1,
Rab13, Rab35, Rab3d, Rab5c, Racgap1, Rad51b, Rad51d, Rae1, Rala, Ralgds, Rangap1, Rap1b, Rasa2, Rasl10a, Rasl11a, Rassf1, Rbms2, Rbpms, Rcn1, Rcbtb2, Rcc2, Rce1, Rcor2, Reep4, Rela,
Relb, Rex1bd, Rfc2, Rfc3, Rfxap, Rhbdf1, Rhbdf2, Rhbdl1, Rhoa, Rhod, Rhof, Rhog, Rhov, Rhpn2, Rassf4, Rln3, Rnf125, Rnf126, Rnf212b, Rnf213, Rnf26, Rnf44, Rnh1, Rnpep, Rph3al,
Rpn1, Rps27a, Rps6ka1, Rraga, Rras2, Rsph9, Rsu1, Rtel1, Rtf2, Rtkn, Rtkn2, Rtn4, Rtn4rl1, Rtp4, Rufy4, Rundc3a, Rusc1, Rxrb, S100a11, S100a6, S1pr2, Sack1b, Sae1, Samd4b, Samd9l,
Sapcd2, Sar1a, Sars1, Scamp2, Scamp5, Scand1, Scimp, Scyl1, Sdcbp2, Sdf2l1, Sec11a, Sec13, Selenof, Sema4b, Sema5b, Senp3, Septin11, Septin2, Septin9, Sergef, Serinc2, Serpina7, Serpine1, Serpinh1, Sesn2,
Sfr1, Sp5, Sgms1, Sgsm2, Sh3bgrl2, Sh3tc1, Shcbp1, Shisa4, Shisa5, Sike1, Slc12a4, Slc13a3, Slc13a4, Slc16a13, Slc16a3, Slc16a6, Slc17a5, Slc17a9, Slc18b1, Slc19a3, Slc1a4, Slc23a2, Slc25a10, Slc25a33, Slc25a47,
Slc27a4, Slc2a10, Slc2a12, Slc35f2, Slc35f5, Slc38a10, Slc39a13, Slc39a4, Slc39a7, Slc3a2, Slc48a1, Slc52a2, Slc61a1, Slc6a9, Lat2, Slc9a4, Slc9a6, Slco3a1, Slx4, Slx4ip, Smarcc1, Smarcd1, Smc4, Smim14, Smox,
Snrpa1, Snrpc, Snx24, Snx6, Sorbs1, Sorbs2, Sowahb, Sowahc, Sparc, Spats2l, Spc25, Spg21, Spg7, Sphk2, Spire2, Spryd3, Spsb2, Sptbn4, Sptlc2, Srd5a3, Srgap2, Srrt, Srsf6, Srxn1, Stat1,
Stat4, Stat5a, Stil, Rp2, Stmn1, Stmp1, Stom, Stt3b, Stx2, Suclg1, Sugp2, Sumf1, Susd3, Synpo, Syt12, Tacc3, Taf6l, Tagln2, Taldo1, Tap1, Tars2, Tax1bp3, Tbc1d10b, Tbc1d20, Tbcb,
Tbcd, Tbce, Tbl3, Tbpl1, Tbrg1, Tc2n, Tceal9, Tdrd7, Tdrp, Tedc1, Ten1, Tesk1, Tfdp1, Tfe3, Tff2, Tgfa, Tgfb2, Tgif1, Tgm2, Thada, Thap4, Thbs1, Them6, Themis, Thg1l,
Thnsl1, Thoc5, Thumpd3, Timm10b, Timp1, Tjp2, Tlcd4, Tlnrd1, Tlr2, Tlr5, Tlr9, Tm4sf20, Tm4sf4, Tmbim1, Tmcc3, Tmed3, Tmed4, Tmed9, Tmem106c, Tmem109, Tmem120a, Tmem127, Tmem134, Tmem140, Tmem150a,
Tmem176a, Tmem176b, Tmem200c, Tmem214, Tmem263, Tmem43, Tmem50b, Tmem98, Tmod3, Tnc, Tnfaip2, Tnfaip8, Tnfrsf10b, Tnfrsf12a, Tnip1, Tnks, Tomm34, Top2a, Tpbg, Tpd52, Tpgs1, Tpm1, Tpm2, Tpm4, Tpp1,
Tprn, Tpx2, Traf3, Trappc3, Trappc6b, Treh, Trex1, Trib3, Trim14, Trim50, Trim59, Trip10, Trip13, Trip6, Trrap, Tsc22d1, Tsfm, Tspan14, Tspan17, Tspan8, Tspo, Ttk, Ttc3, Ttf2, Ttll12,
Tuba1a, Tuba1b, Tubb2a, Tubb4a, Tubb6, Tusc3, Txndc17, Uap1l1, Ubald2, Ubd, Ube2d2a, Ube2n, Ube2s, Ube2v2, Ubqln2, Ubtd1, Uck1, Ucn, Uhrf1, Unc119, Unc119b, Unc13b, Unc45a, Unc5cl, Urm1,
Uros, Usp18, Usp20, Vangl1, Vcan, Vegfb, Vegfc, Vegfd, Vmac, Vnn1, Vps29, Vps36, Vps41, Wars1, Wasf1, Wdhd1, Wdr1, Wsb2, Wwc1, Wwtr1, Xaf1, Rad51, Yaf2, Ykt6, Ypel4,
Ywhab, Ywhah, Ywhaq, Ywhaz, Zbtb42, Zc3h12d, Zdhhc16, Zdhhc17, Zdhhc2, Zfand2a, Zfhx2, Zfp385a, Zfp422, Zfp423, Zfp513, Zfp575, Zfp821, Zfpl1, ZNF688, ZNF782, Zswim7

Set: GSE162276 5 V 3 ROSIGLITAZONE MOUSE
Study: GSE162276
